Organism: Homo sapiens
Source: Enrichr library RNAseq Automatic GEO Signatures Human
Set type: genes differentially expressed between conditions of a GEO RNA-seq study

Up-regulated or higher (250):
ABC14-864958H18.2, ABCA1, AC096949.1, ADGRF4, AIM2, AL022397.1, AL135787.1, AL513412.1, AP000304.12, APOBEC3G, APOL1, APOL2, APOL3, APOL6, ARL6IP1, ARRDC3, ATP5F1AP8, B2M, BACH1, BATF2, BIRC3, BST2, BTN3A1, BTN3A2, BTN3A3,
C1R, C1S, C3, C3AR1, C8orf44-SGK3, CA12, CARD16, CASP1, CASP7, CBX1, CCDC43, CCL5, CCNJ, CCR1, CCRL2, CD274, CD55, CD68, CDKN1A, CEACAM1, CEMIP2, CFB, CH507-9B2.1, CHSY1, CHSY3,
CLDND1, CLEC2B, CMPK2, COL4A1, COXFA4L3, CTD-3074O7.11, CTSS, CXCL1, CXCL10, CXCL11, CXCL8, CXCL9, CYP1B1, DBT, DDX60, DDX60L, DNAJB6, DUSP10, EDN1, EFR3A, ENDOD1, ENOPH1, EPHA7, EPSTI1, ERAP1,
ERAP2, ERO1A, FABP5P7, FAS, FBN1, FMNL2, FNDC3A, FNDC3B, FSTL1, G0S2, GBP1, GBP1P1, GBP2, GBP3, GBP5, GCH1, GCLC, GCNT4, GMPR, GOLM1, GOLT1B, GRB10, H2AC19, HERC5, HERC6,
HLA-B, HLA-C, HLA-E, HLA-F, HTATIP2, ICAM1, IDO1, IFI16, IFI30, IFI44, IFI6, IFIH1, IFIT1, IFIT2, IFIT3, IFNB1, IFNL1, IGF2BP3, IGFBP3, IL15RA, IL1A, IL1B, IL1RAP, INHBA, IPMK,
IRAK2, IRF1, ISG20, ITGA2, KBTBD8, KIAA0408, KLF6, LAMP3, LGALS17A, LGMN, LIPA, LIX1L, LRIG3, LRP1B, LYPLA1, MAPRE1, MBNL2, MME, MMP13, MTF2, MX1, MX2, NCF2, NEK7, NFE2L3,
NFKBIA, NFKBIZ, NLRC5, NMI, NNMT, NPIPB6, NSFP1, NT5C3A, NT5E, OAS1, OAS2, OASL, OLR1, PARP12, PARP14, PDCD1LG2, PDP1, PELI1, PGAM1, PLA1A, PLAAT4, PLAUR, PLOD2, PLSCR4, PMAIP1,
PNP, PNRC2, POLR2C, POLR3G, PSAT1, PSMB8, PSMB9, PTX3, RAB21, RASGRP3, RDX, RGS4, RIGI, RNF7, RP11-212D19.4, RP11-244H3.4, RP11-468E2.2, RP11-490H24.5, RP11-717K11.2, RP11-903H12.5, RP2, RPS6KC1, RSAD2, RTP4, SAMD9,
SAMD9L, SAMHD1, SAT1, SC5D, SCARB2, SERPINE1, SGK1, SHLD2P3, SLC15A3, SLC22A4, SLC2A12, SLC39A6, SLC44A1, SQOR, ST8SIA4, STAT2, TAP1, TAP2, TBC1D3K, TEX261, TFPI2, TGFBI, THBS2, TLR3, TLR4,
TMEM140, TMEM171, TMEM209, TMEM254, TMEM50A, TNFAIP3, TNFAIP6, TNFSF10, TNIP1, TRAC, TRAF1, TRANK1, TRIM21, TRIM22, TRIM38, TRIM5, TRIM69, UBE2L6, USP18, VCAN, XAF1, ZDHHC9, ZNF697, ZNF770, ZNFX1

Down-regulated or lower (250):
AAK1, ABI3BP, AC006011.4, AC010970.2, ACADM, ADGRF1, AHNAK, AHNAK2, AIF1L, AL135791.1, ALDH1A2, ALDH1A3, ALDH1B1, ALPK3, ANKFN1, ANKRD18A, ANKRD19P, ANXA10, AP000350.6, AREG, ARMC9, ASPN, ASXL2, ATP1B2, BLID,
BMI1, BTF3L4, CADM2, CAV1, CDC27P1, CDH1, CDK2, CDK6, CHCHD3P2, CKLF-CMTM1, CLOCK, CNGB3, COBL, COL1A1, CRB3, CTAGE4, CTD-2014B16.2, CTD-2165H16.3, CTD-2207O23.3, CTD-2560C21.1, CUL4A, CYFIP2, CYP7B1, DENND10P1, DENR,
EDIL3, EFNB2, EHF, ELFN1, EML6, EP400, EPCAM, EPHA5, ESRP1, FA2H, FAT2, FGF14, FRG1JP, FRMPD2, GABRP, GATA2, GCSHP3, GDNF, GNPDA1, GRID2, H1-2, H1-3, H1-4, H2BC8, H3C2,
H3C7, H4C14, H4C3, H4C5, HAPLN1, HNRNPA1L3, HNRNPA1P10, HNRNPA1P27, HOGA1, IDS, IFNE, ISCA1P1, KATNBL1P3, KCNH5, KDF1, KIF2C, KIFC1, KLHL12, KPNA2, LAMTOR1, LCK, LCP1, LGR5, LILRB3, LRP8,
LRRK1, LSM14B, MAGED1, MAL2, MCM2, MDGA2, MEIS2, MEMO1P1, MINAR1, MKI67, MSI2, MTCL2, MTCO1P1, MTCYBP32, MTMR4, MTND2P2, MTRNR2L1, MTRNR2L10, MTRNR2L11, MTRNR2L12, MTRNR2L13, MTRNR2L3, MTRNR2L4, MTRNR2L6, MTRNR2L7,
MTRNR2L8, MYO16, NCAPD2, NF1P9, NODAL, NPIPA2, NPIPB9, NR2F2, NUDT21, NUDT3, NUP188, NXPE2, OFCC1, OR7E14P, OR8B1P, PATJ, PCLAF, PGM5, PGM5P2, PHACTR3, PIP4K2B, PKHD1, PLEC, PLPPR5, PLS1,
PODN, POLR3DP1, PPP1R14C, PPP2R2C, PPP6C, PRKAB2, PRKCA, PRRC2B, PTGES3P5, PTGS1, PXN, RAB43, RAMAC, RAPH1, RBM22, RBPJ, RHEBP1, RP1-34B20.21, RP11-124L9.1, RP11-1280N14.3, RP11-1305N21.3, RP11-181D18.4, RP11-293I14.2, RP11-358L22.2, RP11-384B12.2,
RP11-401L13.4, RP11-411B10.8, RP11-423H2.1, RP11-514O12.4, RP11-51F16.8, RP11-561O4.1, RP11-56B16.1, RP11-575G13.2, RP11-668G10.2, RP11-697N18.1, RP11-756A22.7, RP11-87C12.2, RP4-566D2.1, RP4-635E18.9, RPE65, RPL17P20, RPL17P43, RPL9P25, RUNDC3B, SAMD12, SCAND3P1, SCEL, SCGB3A2, SEMA5A, SERPINB7,
SERTAD4BP, SFT2D1, SGCD, SHH, SHTN1, SLC16A6P1, SLC26A7, SLC35B2, SLC35F4, SLC44A3-AS1, SLCO1C1, SLIT1, SMC1B, SMCO3, SNX27, SOCS7, SOX2, SOX21, SPC25, SPDYE6, SPINT1, SRCAP, STK35, SUGT1P2, SUMO3,
SYK, SYT16, TACC1, TAMALIN, TANC2, TAS2R12P, TEX101, TFDP1, THAP12P2, TLL1, TMEM164, TMEM26, TMEM45B, TOX, TRHR, TRIM17, TRRAP, TSC22D2, TSPAN8, ULK4P3, WDR76, WNT4, WNT7B, YBX2, ZNF516

Gene list: Rest-003 Downregulation Invasiveness Mda-Mb-231 GSE63609 1
Study: GSE63609
